Gene list: Glycyrrhizic acid
Species: Homo sapiens
Database: Harmonizome dataset DeepCoverMOA Drug Mechanisms of Action
Link: https://pubchem.ncbi.nlm.nih.gov/compound/14982
Set type: drug perturbation
Association: gene-small molecule associations by differential expression of gene following small molecule perturbation
Measurement: protein expression by mass spectrometry

High expression (99):
- PAQR4 (progestin and adipoQ receptor family member 4)
- DNAJB5 (DnaJ heat shock protein family (Hsp40) member B5)
- F2RL1 (F2R like trypsin receptor 1)
- OSMR (oncostatin M receptor)
- CLUH (CLUH binding protein of NUMT mRNA)
- PRR5 (proline rich 5)
- ELF2 (E74 like ETS transcription factor 2)
- F5 (coagulation factor V)
- C5orf34 (chromosome 5 open reading frame 34)
- DLEC1 (DLEC1 cilia and flagella associated protein)
- TASP1 (taspase 1)
- YBX3 (Y-box binding protein 3)
- METTL25 (methyltransferase like 25)
- ZFAND2B (zinc finger AN1-type containing 2B)
- TMEM39A (transmembrane protein 39A)
- TTC39C (tetratricopeptide repeat domain 39C)
- PPP1R35 (protein phosphatase 1 regulatory subunit 35)
- H3C1 (H3 clustered histone 1)
- SH3RF2 (SH3 domain containing ring finger 2)
- EPS8L1 (EPS8 signaling adaptor L1)
- ACSL6 (acyl-CoA synthetase long chain family member 6)
- HINT3 (histidine triad nucleotide binding protein 3)
- DEAF1 (DEAF1 transcription factor)
- H2AC18 (H2A clustered histone 18)
- MFSD6 (major facilitator superfamily domain containing 6)
- ADGRL1 (adhesion G protein-coupled receptor L1)
- LRRC45 (leucine rich repeat containing 45)
- LIMCH1 (LIM and calponin homology domains 1)
- FHL2 (four and a half LIM domains 2)
- RIC1 (RIC1 partner of RAB6A GEF complex)
- RASSF7 (Ras association domain family member 7)
- EEF1A1 (eukaryotic translation elongation factor 1 alpha 1)
- TNFAIP1 (TNF alpha induced protein 1)
- PRUNE2 (prune homolog 2 with BCH domain)
- ANAPC11 (anaphase promoting complex subunit 11)
- NEDD8 (NEDD8 ubiquitin like modifier)
- SF3A3 (splicing factor 3a subunit 3)
- VWDE (von Willebrand factor D and EGF domains)
- YWHAQ (tyrosine 3-monooxygenase/tryptophan 5-monooxygenase activation protein theta)
- ACIN1 (apoptotic chromatin condensation inducer 1)
- RPL35 (ribosomal protein L35)
- JUND (JunD proto-oncogene, AP-1 transcription factor subunit)
- MIF4GD (MIF4G domain containing)
- RPS8 (ribosomal protein S8)
- CNKSR1 (connector enhancer of kinase suppressor of Ras 1)
- AKTIP (AKT interacting protein)
- SPG11 (SPG11 vesicle trafficking associated, spatacsin)
- PIP5K1A (phosphatidylinositol-4-phosphate 5-kinase type 1 alpha)
- PRRX2 (paired related homeobox 2)
- CAPN15 (calpain 15)
- CRIPT (CXXC repeat containing interactor of PDZ3 domain)
- JMJD4 (jumonji domain containing 4)
- EI24 (EI24 autophagy associated transmembrane protein)
- HNRNPU (heterogeneous nuclear ribonucleoprotein U)
- CCDC28A (coiled-coil domain containing 28A)
- MYL3 (myosin light chain 3)
- MYH9 (myosin heavy chain 9)
- ADGRF1 (adhesion G protein-coupled receptor F1)
- RPL37 (ribosomal protein L37)
- DYNLL2 (dynein light chain LC8-type 2)
- TXNL4B (thioredoxin like 4B)
- TMBIM6 (transmembrane BAX inhibitor motif containing 6)
- PGAM1 (phosphoglycerate mutase 1)
- TNFRSF10B (TNF receptor superfamily member 10b)
- APOLTP (apolipoprotein lipid transfer particle homolog)
- ALKBH5 (alkB homolog 5, RNA demethylase)
- CFL1 (cofilin 1)
- MTHFD2 (methylenetetrahydrofolate dehydrogenase (NADP+ dependent) 2, methenyltetrahydrofolate cyclohydrolase)
- SNX19 (sorting nexin 19)
- AMPD1 (adenosine monophosphate deaminase 1)
- CPLANE1 (ciliogenesis and planar polarity effector complex subunit 1)
- RPL19 (ribosomal protein L19)
- TBC1D30 (TBC1 domain family member 30)
- RPS6 (ribosomal protein S6)
- RPL36A (ribosomal protein L36a)
- ZNF692 (zinc finger protein 692)
- HOXB7 (homeobox B7)
- CRELD1 (CRELD disulfide isomerase 1)
- TMC6 (transmembrane channel like 6)
- NOPCHAP1 (NOP protein chaperone 1)
- RPL24 (ribosomal protein L24)
- EIF3J (eukaryotic translation initiation factor 3 subunit J)
- FEM1A (fem-1 homolog A)
- SPATA33 (spermatogenesis associated 33)
- NOLC1 (nucleolar and coiled-body phosphoprotein 1)
- MT1E (metallothionein 1E)
- RPS27A (ribosomal protein S27a)
- RABIF (RAB interacting factor)
- RPL27A (ribosomal protein L27a)
- RPS18 (ribosomal protein S18)
- RPS17 (ribosomal protein S17)
- FABP5 (fatty acid binding protein 5)
- ATP5F1D (ATP synthase F1 subunit delta)
- FUS (FUS DNA/RNA binding protein)
- AIF1L (allograft inflammatory factor 1 like)
- H2BC20P (H2B clustered histone 20, pseudogene)
- ENSA (endosulfine alpha)
- ESRRA (estrogen related receptor alpha)
- H3-3A (H3.3 histone A)

Low expression (100):
ARL13B, MYPOP, TTLL4, DNAH14, LMOD1, SBSN, NME6, FAM171A2, SYNE1, CHKB, FGB, ZBTB43, ZNF616, AZGP1, SLC45A1, TAF1L, SERINC1, AREL1, TYSND1, XRCC2, PLEKHA3, MYT1, MKNK1, SLC25A30, LRP6,
IFIT1, MED12L, ZNF581, CINP, PKHD1L1, MPZL2, RTL8C, TEX15, GLRX, PCDH1, ICAM1, ZFP36L2, TMC4, NUCB2, SUGCT, KDM5D, SKIL, SAMD8, MCOLN1, TNFRSF21, TNS2, SYNE4, SRR, HSCB, IFT140,
RPGRIP1L, FN1, PIK3CD, GSDME, ABCA7, SFR1, LIPH, COA6, GID4, NCKAP1L, MSRB2, SP4, PET117, LYSMD1, USP20, HYKK, HPCAL4, SDCCAG8, RERE, ANKRD16, MAP3K5, RASGRP2, MT-CO1, TIPIN, TXNDC11,
PIP, ZNRD2, RAB27A, PPP1R3D, ECM1, ROGDI, GPATCH11, BTBD3, ACSF2, SNX33, ZNF691, PLEKHF1, PMS1, ZNF337, NEMP1, SASH1, ADARB1, THUMPD2, NKAPD1, OASL, BEND7, IRAK1, RAP1B, AGAP2, ACSM3
